Organism: Homo sapiens
Source: Enrichr library LINCS L1000 Chem Pert
Set type: genes differentially expressed after treatment with a drug or compound
Resource: https://clue.io/

Up-regulated or higher (108):
BRD3OS PGGT1B ZNF492 KCNK5 TAF1D TBC1D1 SMYD3 PWP1 PNLIPRP2 DTNA GRK6 SPINK2 IGF2R YIPF1 ITGA4 MTMR7 ITFG2 KDM4A LOC145678 PRAF2 IQGAP1 MSX1 IL6ST CTRB2 ZNF440
EHD4 TCP10L3 TAFAZZIN HTR5A PRDM4 COX7B IL13RA1 MYCBP2 PCM1 C5 HLA-DRA RAMP2 COX7A2 NRG1 LAMA2 EXOSC4 HSPG2 HAVCR1 PPP1CA ADAMTS8 ZNF821 TBX10 KRR1 COL4A3 KCNJ12
NRIP3 JPT2 FERMT2 WASHC3 PTMA PPP1R14B NR4A2 BTF3P11 FCGR2C EID1 IGFALS MPP3 HTR3A NBR1 TAF11 SLC29A1 COPS7B MEIS3P1 IL16 APMAP KIF15 NCR3 TJAP1 OGT TAX1BP1
TCP11L1 MPZL1 IMPDH1 DTL SERPINB13 GABBR2 ABHD6 TM9SF1 SRC ITCH INPP5B CCND2 GALK2 FBXO9 TCF7 H2BC8 ANXA2P2 KLHL9 MRM1 ATP6V0A1 XK EYA2 LHCGR AKAP9 FBLN2
FPGS KLHL20 JMJD7 VEGFA TAPBPL CPD KCND3 NSUN6

Down-regulated or lower (59):
EEF1D ESRRA FAM13A DHX29 ARHGAP33 BMP1 CLEC7A DNAJC22 ATXN7L1 ATP7A ASAP3 BCL2 ATP6V1F ADRB2 EPHA3 ADCY2 GPATCH8 CAPRIN1 ARF1 HSD17B12 AGL NXT1 CLPP RAB11FIP2 ECHDC3
CIB2 HCN2 HTRA1 HBB EIF5A CNTFR FMO2 GINS1 KRT4 TOP2A ATG2B CAPNS1 ZNF287 ATP11B ALOX5AP MAPKBP1 DEPDC5 CAPN9 ACBD3 ABL1 ALPL NTRK2 APBB2 LYRM1 EID1
G3BP1 APOC4 SPX EIF2B4 FKBP4 CLDN7 NIPSNAP1 PCNX4 HLA-DRA

Gene set: CPC006 MDST8 6H-6-diazo-5-oxo-l-norleucine-40.0
